Organism: Homo sapiens
Source: Enrichr library LINCS L1000 Chem Pert
Set type: genes differentially expressed after treatment with a drug or compound
Resource: https://clue.io/

Up-regulated or higher (19):
- APEH (acylaminoacyl-peptide hydrolase)
- BCL2A1 (BCL2 related protein A1)
- BTF3P11 (basic transcription factor 3 pseudogene 11)
- CNOT8 (CCR4-NOT transcription complex subunit 8)
- COPZ2 (coat protein complex I subunit zeta 2)
- DLGAP2 (DLG associated protein 2)
- DNAJC9 (DnaJ heat shock protein family (Hsp40) member C9)
- GGA2 (golgi associated, gamma adaptin ear containing, ARF binding protein 2)
- LRPAP1 (LDL receptor related protein associated protein 1)
- LSM14A (LSM14A mRNA processing body assembly factor)
- MAP2K2 (mitogen-activated protein kinase kinase 2)
- MARS1 (methionyl-tRNA synthetase 1)
- MEIS3P1 (Meis homeobox 3 pseudogene 1)
- MTMR7 (myotubularin related protein 7)
- NAV2 (neuron navigator 2)
- NBR1 (NBR1 autophagy cargo receptor)
- NCR3 (natural cytotoxicity triggering receptor 3)
- RGS2 (regulator of G protein signaling 2)
- TMEM97 (transmembrane protein 97)

Down-regulated or lower (28):
ABCA5, ABCA6, AKR1B1, ALG12, AMACR, BHLHE40, CA4, CALU, CDC40, COMMD8, EPHA3, FAM149B1, FAM153A, FBXO11, HDAC6, HLA-DMA, IMPG1, LAMP5, LINC01565, LMO4, LPGAT1, NALF1, PRPF18, RUVBL1, SH3BP5,
SMNDC1, TIMM9, ZNF148

Gene list: CPC006 HA1E 6H-as605240-10.0
